Gene list: repaglinide-7216
Species: Homo sapiens
Database: Harmonizome dataset CMAP Signatures of Differentially Expressed Genes for Small Molecules
Set type: small molecule perturbation
Association: gene-small molecule associations by differential expression of gene following small molecule perturbation
Measurement: gene expression by microarray

Increased expression (98):
AAGAB, AFDN, APLP1, APOD, ARHGEF1, ARHGEF4, ARMCX4, ASAP3, BCL3, C5AR1, CALML3, CAMK2B, CASP2, CBFA2T2, CCDC28B, CCHCR1, CD58, CHST10, CLCA1, CLCN7, CPQ, CRTC1, DNAJA4, DYSF, EPHB2,
EPS8L1, EXOG, EXPH5, FCN1, FUT7, GIMAP5, GPR15, GPR68, GRK5, GRM1, GRM4, HLCS, HOXC8, HSPA1L, IFT122, IGLJ3, IL12RB1, INO80D, KANSL1L, KDM4C, KLHL22, KRT15, LAMB4, LAMP1, LIMK1,
LSM14B, MAP2K5, MED16, MINK1, MXD4, NDOR1, NDUFB7, NEK9, OGA, PGAM2, PLK4, PLPP3, PODNL1, PPP4R4, PRB1, PRDX2, PRKAR1B, PRODH, PSG1, PTBP3, PTCRA, PTPN14, RAB40C, RANBP3, RASGRP2,
RGS10, RGS12, RGS9, SCN10A, SDC3, SEMA3F, SERPINB13, SIPA1L3, SKIC8, SLC2A3, SLC6A2, SOCS1, STC1, TFF2, THBD, TNFRSF9, TONSL, TTBK2, UCP1, VAMP5, VDR, YTHDC1, ZNF749

Decreased expression (97):
- RNF126P1 (ring finger protein 126 pseudogene 1)
- OCEL1 (occludin/ELL domain containing 1)
- SLC20A2 (solute carrier family 20 member 2)
- SNIP1 (Smad nuclear interacting protein 1)
- UPP1 (uridine phosphorylase 1)
- CCDC88C (coiled-coil and HOOK domain protein 88C)
- MTHFSD (methenyltetrahydrofolate synthetase domain containing)
- S100A4 (S100 calcium binding protein A4)
- SLC17A5 (solute carrier family 17 member 5)
- LAMB3 (laminin subunit beta 3)
- SPSB1 (splA/ryanodine receptor domain and SOCS box containing 1)
- IPPK (inositol-pentakisphosphate 2-kinase)
- PARP16 (poly(ADP-ribose) polymerase family member 16)
- TSC1 (TSC complex subunit 1)
- CPPED1 (calcineurin like phosphoesterase domain containing 1)
- SCML2 (Scm polycomb group protein like 2)
- GAN (gigaxonin)
- CARM1 (coactivator associated arginine methyltransferase 1)
- OGDH (oxoglutarate dehydrogenase)
- TRAIP (TRAF interacting protein)
- BAHD1 (bromo adjacent homology domain containing 1)
- SH2D4A (SH2 domain containing 4A)
- MEX3C (mex-3 RNA binding family member C)
- TBX19 (T-box transcription factor 19)
- ZC3H12A (zinc finger CCCH-type containing 12A)
- CCNO (cyclin O)
- HEATR3 (HEAT repeat containing 3)
- MCOLN3 (mucolipin TRP cation channel 3)
- MAMLD1 (mastermind like domain containing 1)
- OFD1 (OFD1 centriole and centriolar satellite protein)
- SREBF1 (sterol regulatory element binding transcription factor 1)
- EGLN3 (egl-9 family hypoxia inducible factor 3)
- FBXO31 (F-box protein 31)
- KLHL12 (kelch like family member 12)
- BATF (basic leucine zipper ATF-like transcription factor)
- NABP2 (nucleic acid binding protein 2)
- KCNN4 (potassium calcium-activated channel subfamily N member 4)
- ELMO3 (engulfment and cell motility 3)
- SUV39H2 (SUV39H2 histone lysine methyltransferase)
- HPSE (heparanase)
- TEDC2 (tubulin epsilon and delta complex 2)
- GNE (glucosamine (UDP-N-acetyl)-2-epimerase/N-acetylmannosamine kinase)
- EOGT (EGF domain specific O-linked N-acetylglucosamine transferase)
- CAMKMT (calmodulin-lysine N-methyltransferase)
- ZNF280D (zinc finger protein 280D)
- ZNF492 (zinc finger protein 492)
- CUEDC1 (CUE domain containing 1)
- TRAPPC2 (trafficking protein particle complex subunit 2)
- BCL9 (BCL9 transcription coactivator)
- FBXL14 (F-box and leucine rich repeat protein 14)
- DHX35 (DEAH-box helicase 35)
- RNF19A (ring finger protein 19A, RBR E3 ubiquitin protein ligase)
- MAP3K6 (mitogen-activated protein kinase kinase kinase 6)
- SCAI (suppressor of cancer cell invasion)
- ACTR3B (actin related protein 3B)
- FAM30A (family with sequence similarity 30 member A)
- ELOVL4 (ELOVL fatty acid elongase 4)
- TWF2 (twinfilin actin binding protein 2)
- UBQLN4 (ubiquilin 4)
- HGSNAT (heparan-alpha-glucosaminide N-acetyltransferase)
- THBS3 (thrombospondin 3)
- PLA2G15 (phospholipase A2 group XV)
- ACTN4 (actinin alpha 4)
- TMEM115 (transmembrane protein 115)
- MAST3 (microtubule associated serine/threonine kinase 3)
- INF2 (inverted formin 2)
- ZNF552 (zinc finger protein 552)
- EPB41L5 (erythrocyte membrane protein band 4.1 like 5)
- SECISBP2 (SECIS binding protein 2)
- RFNG (RFNG O-fucosylpeptide 3-beta-N-acetylglucosaminyltransferase)
- NDE1 (nudE neurodevelopment protein 1)
- RBL1 (RB transcriptional corepressor like 1)
- ZNF573 (zinc finger protein 573)
- PTK6 (protein tyrosine kinase 6)
- DDX31 (DEAD-box helicase 31)
- ATAD5 (ATPase family AAA domain containing 5)
- ACYP1 (acylphosphatase 1)
- SH2B3 (SH2B adaptor protein 3)
- RASAL1 (RAS protein activator like 1)
- PDP1 (pyruvate dehydrogenase phosphatase catalytic subunit 1)
- SIK1 (salt inducible kinase 1)
- NACA2 (nascent polypeptide associated complex subunit alpha 2)
- TUT1 (terminal uridylyl transferase 1, U6 snRNA-specific)
- PC (pyruvate carboxylase)
- CFD (complement factor D)
- CCNJ (cyclin J)
- CASZ1 (castor zinc finger 1)
- SLC35C1 (solute carrier family 35 member C1)
- DSCAM (DS cell adhesion molecule)
- SNAPC2 (small nuclear RNA activating complex polypeptide 2)
- LOC202181
- TMEM184B (transmembrane protein 184B)
- XRCC1 (X-ray repair cross complementing 1)
- VWA1 (von Willebrand factor A domain containing 1)
- FANCE (FA complementation group E)
- SLC9A1 (solute carrier family 9 member A1)
- TNRC6B (trinucleotide repeat containing adaptor 6B)
